# Increased resistance to drug in WM1361A, Trametinib 20.0 nM

Organism: Homo sapiens
Source: BioGRID ORCS
Library: Brunello (human) (CRISPRn, knockout, Cas9)
Format: Pool, positive selection
Genes scored: 1209
Analysis: STARS
Study: Cai W (2022), PMID 35657206

KO of the hit gene results in increased proliferation in the presence of high-dose trametinib

Hits (1209):
KIRREL1, NF2, AMOTL2, SAV1, PTEN, AHR, TAOK2, DCUN1D3, SENP8, DIP2B, FN3K, MAML3, LATS2, SRGAP2, KCTD5, CUX1, BCL2L11, HACE1, TCF12, RASA3, SPSB1, ZBTB18, KHNYN, BMF, NRP1,
SOCS6, BACE2, COMMD4, CTBP2, ZNF787, OGA, NOTUM, ARHGAP35, ADGRL1, RAB40A, PHF1, CCDC22, ATP7B, LHFPL2, SPRY2, C15orf61, UBE2F, IQGAP1, CDKN1A, KLHL21, SQOR, GPR162, SSTR2, PTPN14, UBE2R2,
PCGF1, PGBD1, NIBAN2, RNF146, MAPK4, ASB7, ATG4D, HSP90AB1, MN1, BAHD1, ARIH2, CHRFAM7A, PLXNA1, CSNK2A3, GABRA5, VOPP1, COX6A1, TMEM200C, FOSL2, MPZL1, KIR2DS4, EVI2A, ZNF316, KNDC1, INPP5D,
CCL18, TCF23, ANKRD52, LEUTX, SOWAHD, URGCP, TNFRSF19, CACNG7, RORA, SFRP4, XPO4, RIT2, RUSC1, CTBP1, MGAT4D, OR2K2, TAOK3, CHST6, OR13H1, MAGEA11, NLRC3, PPTC7, VAX2, HES5, RFX1,
CHN1, RAB11B, MEIS2, ALKBH2, IRGC, PIGR, RALGAPB, HS3ST2, NFKBID, CD81, RIMKLB, CLDND2, ALPI, RAB40C, FBXO15, PRDM15, GADD45G, STARD13, SNX14, SRGAP2B, ZNRF3, HTR1A, FGFRL1, ACTL10, ATG2A,
LAMTOR4, KRTAP19-4, NOTCH1, SPRR3, BRD7, ITPKA, DOCK9, MPV17L, ARHGAP31, AKT1, LMNTD2, ADORA3, ACY1, ZNF462, TMEM151B, ANKS1A, SPRY3, GSTA4, SPOP, FKBP1A, DUSP7, RNASEH1, RIOX2, ZC3H4, GALR1,
TADA2B, OLFM2, MIB1, C2orf42, SPATA19, BLOC1S6, FCN1, EIF4E2, ETFA, EIF1B, TBC1D9, MBNL1, POR, SAMD10, RAB25, DLEU7, KRT13, RABGEF1, CAPN14, MKRN3, CSNK1G2, PNLIP, FGFR3, ADH1C, RB1,
SELPLG, BCORL1, NIBAN3, BRD9, SKOR2, NALF2, FAM163B, ZNF281, IKBKE, MYLIP, NDN, SLC25A47, OR1M1, WASHC4, CHD3, H3C11, KCNJ18, OR5W2, OR56B4, TBC1D25, FGD2, GATA6, OR6B3, ACP5, FAM184A,
FAM20C, COX8C, PTPN12, FMO3, CBL, URAD, SMAD6, PROC, CLMB, NEU1, STX1A, FBXO8, PAQR3, KIRREL2, PPP2R2B, PIANP, LYG1, ANKRD11-AS2, DAB2IP, TSPY4, ARHGAP17, KRT73, ZEB2, CYP1A2, KCTD4,
MAST2, ANXA4, CITED2, SRGAP2C, ANK1, CCDC85C, FZD7, NEURL4, HNRNPUL1, DHRS4L2, WDR45, PRSS27, LBX2, LNX2, ST3GAL1, TCP11L2, SMAD9, FREM2, ARMCX6, FBN3, CRACDL, HACD1, MST1, FKBP4, LDLRAD1,
ICAM4, CCL3L3, RAB11A, DIPK1C, AJUBA, SLC29A2, PLEC, TMEM252, TACO1, FAM186B, MED13, FBXO17, MICOS10, ANKS6, FKBP10, CAPN5, SLC67A2, SH3RF3, CCNC, AGTPBP1, ZHX3, LRRC61, HIP1, CERS6, CELA3B,
PDCD2L, CALHM1, DRC11L, OGDHL, TMIE, ZKSCAN2, DAAM2, DND1, TCIM, PTPRCAP, OPCML, METTL26, HES1, THAP9, NSG1, HS3ST4, KCNN1, EN2, RPS6KA2, GPR78, ZNF606, PDX1, HSD17B1, TRIM5, TCF4,
MYO1G, PIK3IP1, FAM8A1, TRIM13, MNX1, FLT4, ARHGAP4, PTRHD1, KDR, ID4, METTL27, RAVER1, C11orf24, EXOC3L1, MRS2, FLYWCH2, NTNG2, SLC23A3, SFXN2, ARMC2, CCDC34, TNFSF13B, IFNL3, VWA7, NPBWR2,
SEMA3F, LPAR5, ETHE1, NOA1, COXFA4, INS, TTC7A, MCOLN1, RASSF8, TMEM198, BDKRB1, DOT1L, ARHGAP23, CCDC185, BFSP1, C1orf116, GSX1, UBR1, UNC13A, CXXC1, CHAC1, TPO, MAP1A, KCNE1, FGFBP3,
VSTM2L, COL17A1, DEFA6, LAD1, AQP1, NPNT, PIM2, SNX18, OTUD6A, ELF4, SH2D4B, CLK3, RBPJL, ZNF599, PPIAL4D, SCN3A, MYLK4, L1CAM, NEK6, TH, GNB5, NEURL1B, CHRNA10, DCUN1D2, SLCO2A1,
TMTC4, CELA2A, LIMS3, TWIST1, KHDC1, CDH4, MTHFS, FBXL9P, FER, FAM168B, GATA4, KSR1, FZD5, ANK3, SORT1, RBBP8NL, LHFPL5, DIRAS1, SSH1, SLC30A3, PLXNA3, CRB3, TNFAIP1, SLC12A7, BEND7,
JADE2, RASSF10, TACR3, AGPAT1, CAVIN1, PRXL2A, UNC5B, OR1S2, KRT7, OR2V2, CDC42EP1, TCF3, CRNN, ATP9B, LARGE1, COBL, NPAS1, UAP1, CORT, SPIN4, PAM16, CLSTN1, CAV1, OR2A1, SNURF,
OGDH, SPAG11A, TAT, ZNF217, NKX2-8, KBTBD6, FIZ1, CPTP, RALGAPA1, ACTN4, ZNF618, NAIF1, C1QTNF8, PLA2G2C, REXO1, TRAM1, ZNF565, GPANK1, TARM1, ABCB4, ADIPOQ, KLK5, ZNF513, CIBAR1, GADD45A,
WDR27, LINC02914, TLL1, MSX1, SS18, ASPH, PIR, NSUN2, PLIN5, KLF14, CPLX3, MIMS2, CXCL10, WAS, PRTG, NCK2, GCHFR, MTA3, NANOS3, EDF1, ITGBL1, CPXM2, VSIG8, JAKMIP1, ARHGAP9,
KCNJ4, TFF1, ANKRD13A, E2F2, TET3, OSTN, PARK7, GALNT10, ANTXR2, CDRT15, ARK2N, PASK, RAP2C, CYSLTR2, SLC43A1, ARHGAP12, CCDC71L, RUNX1, SLC22A16, CACHD1, KRTAP1-3, PKN1, SMG9, FIGN, ZNF16,
TANC1, SNRPN, BACH2, CTCFL, XYLB, TAS1R2, LINC02694, HIP1R, OR9A2, SPPL2C, CLIP3, PDGFB, STRA6, IGFL2, TGM7, TMEM267, GPR52, ANKUB1, USP14, VCX, ZC3HAV1, GPATCH3, MYO9B, RAMP2, RGCC,
GPR12, DLK1, CCDC33, GJC2, LONRF3, NUDT15, CNPY3, TPSG1, SPRED2, DDR1, HTRA2, BEST1, SOX1, ABL2, PLAAT3, CBS, ZMYM2, FCRL3, MMACHC, RPS21, TMEM125, HYI, PPIF, TM4SF19, GPRASP2,
CATSPERG, MSLN, RINL, VHL, NR4A1, GAL3ST3, KRT80, PXK, MAPKBP1, MYL3, SMYD2, GSTA5, RSPH1, CD82, USP12, QRICH2, SH3YL1, OCSTAMP, KIR2DL1, KCNE4, UBTD2, MEX3C, CD14, LCTL, KRT85,
HECW1, TCTN2, RAET1L, DDB2, FIS1, TLE3, KLHL36, CDH2, GPD1, DCAF12L1, TMCO4, JUP, TRIM58, RBKS, RORC, MDGA1, CYRIB, IGSF21, IRF2, TYRO3, MLNR, MLIP, NDP, LRCOL1, SPANXN5,
KCNQ1, CALN1, CLU, TMEM14A, PLP1, BAG3, TMEM150A, XAF1, TMEM239, CRABP1, AGT, PKD2L2, OSR1, DNAH7, TMCC3, GGT7, CBY3, LYSMD2, OTOF, SPDEF, GOLGA7, CCL17, SMAD7, CFB, ERP29,
DYNC1LI2, KHSRP, ZNF843, MGAT1, TMEM238, FNDC7, PKLR, RAB36, ANKRD42, CA12, NSD2, VSTM2A, OR51A7, POU4F1, BAIAP3, RAP2A, NAGK, LINC02903, HFE, EMCN, STK3, DAPK2, DLGAP2, IFNLR1, CCDC28A,
RUSF1, BMP8B, DLK2, PSORS1C2, TP53BP1, ANPEP, TSKU, UTF1, ZNF584, TFF2, ODAD3, NPHP4, RYR2, ERCC6-PGBD3, TRIM56, ZNF701, MAS1, SMIM43, SFTA2, ADIPOR2, SMIM13, KRTAP5-1, BPGM, SEMA5A, TP73,
IFT46, RAI14, OR2A42, CABLES1, BZW2, CAB39L, ECHDC3, MFSD6L, RHOV, KCNJ9, PITPNB, GGTLC1, IQCE, IL4I1, UCP3, FGF13, WNT2B, WIPI2, DENND2B, AAR2, CORO1B, APLNR, FCGR1A, EPHA2, GRK6,
USP47, AQP9, SLC24A2, ABHD1, DBX1, COMMD5, ARMCX4, TCF7L1, NOSIP, SNN, CBLIF, LRRC49, SLC51A, BPI, HES6, ALPG, RAB3IL1, MAGEB5, PCDH12, ACOT11, IFT56, SPDYE4, GRID2IP, STATH, HCRT,
MBD1, UMOD, EPN1, ARMC5, RAMP3, PRDM4, CRTC3, CPZ, M6PR, LRP2, TIMM21, PRIMA1, PFKL, IL17B, USH1C, CCDC88C, BCL3, ZBTB12, SPTBN1, TFR2, GJA4, RBM3, CARMIL1, RASAL2, MID2,
COMMD3, SLC25A30, PSG4, DVL2, BCL2, DOK6, SLC12A9, BPIFB2, USP40, MYO1F, FLT1, TMEM209, CBY1, NRCAM, PLA1A, DLGAP3, SMCHD1, FAM131A, ARMC1, PRRT1, TRIM46, GUCA2B, OR10Q1, FRMD6, LCN1,
SLC15A1, GLP1R, KRTAP12-2, CLTA, SAYSD1, LRBA, RPS6KA1, EVA1A, TRPV2, IDO1, ATP2B3, APOA2, PAN2, NOTCH2, SP8, WDR24, GALNT2, DUSP18, PTCH2, PIEZO1, RETREG1, MAT1A, MRC2, CBARP, FGGY,
KIR3DL3, RBM18, OR1L1, OR2AG2, VEGFA, ZBP1, SMIM22, SPP2, TRAF2, NRP2, MTRF1, TNXB, ABHD3, WDR90, KLHL27, JAG1, CIMAP1C, NDUFS4, RBM47, JDP2, LDB3, PER1, CYB561D1, LRP5L, NUP54,
OR4X1, BFAR, MTF2, LCE1B, FOLR1, GPR20, ANKRD34C, FHL2, ABHD16A, TNFRSF13C, PRSS50, PGPEP1, COL4A1, POPDC1, CERCAM, SERPINH1, CDY1B, CCDC169, CIDEA, SEMA4B, H2BC12, REG1B, ABCC10, NIPAL3, MACROH2A1,
NIPSNAP3B, WBP2, SYT12, VCAN, GALP, DPP7, ENHO, WNK3, OR10H5, LIN28B, UBQLN4, SPRED3, MYL10, PYCR2, DDX39A, LTB4R, MEA1, KDM2B, RGS11, TBC1D8, CSNK2A1, CCDC124, GRIA1, KCNJ5-AS1, GABRB3,
SYNGR3, ZNRF2, SMAGP, MMD2, SLC37A2, LDB1, NIPA1, CFAP57, CARD9, SPATA4, PCDHA8, FRAT1, TRIB3, PTRH1, SYBU, XCL2, NDUFAF2, MYOZ3, MINDY4, MTHFD1L, IL1R2, NINJ1, ADA, ZNF746, GGCX,
CDK14, DHRS7C, PLEKHA1, ICAM1, CCL21, OPLAH, MAP4K3, ZFPL1, SIRT3, GIT1, COA4, YIPF2, SOWAHC, TRPV1, DGCR6L, CNNM3, UCN2, MOG, WWC3, RAC2, OR13J1, HOXA5, SIX2, PRPS1L1, ATP12A,
TNNC2, ST6GALNAC6, FOXO1, SLC27A4, NT5C1A, MTHFD1, TMCC1, ZFPM1, NACAD, SIGLEC8, DUSP9, FRRS1L, FKBP9, OR4C3, PSEN1, SLC5A9, RMND5A, MAZ, TAS1R3, GFRA2, ARHGEF11, SLC37A3, HEYL, PAX4, LDHAL6B,
DGCR6, NPPB, WWC1, NFKBIL1, SSTR1, LFNG, NKX3-2, GAS6, CHRNA4, CDC20, FSBP, PLXNC1, KRT74, OR51Q1, PRR25, F2RL3, PDE4B, PPP1R1A, KRTAP10-10, SNX29, ZNF551, ACTBL2, CREG1, DSG2, CDK16,
ELAPOR1, FABP1, KCNC4, SDF2, LAIR2, CDKN1B, IHH, CCL27, ALPL, NTM, RNF169, GLRA1, F10, CEP152, ITM2A, DYNC2I2, CCL26, POU4F3, SAXO2, CYP11B2, SLCO1C1, PLCG2, QTMAN, CHST4, CAMKK1,
G6PD, BTBD19, BOLA2B, NYAP2, LGALS12, NPFFR1, FASTKD4, PLPPR2, HTR7, BRINP2, ATP8B3, C3, CCSAP, UTY, PLPBP, ERBB4, SLC29A1, SLC34A3, LOC101927572, ZMIZ1, BHLHE22, LPAR6, IQCC, SYCE3, SCAF1,
GALNT7, SPINK2, DHFR, THEM6, TRDN, MTO1, VAMP1, DQX1, GRIK5, CIMAP1A, NHLH1, C10orf120, PLA2G4F, SULT1A3, STEAP3, ELMO1, CA11, GFAP, EFNB1, BMAL2, C15orf32, ABHD2, CHCHD7, HLA-DMB, ZNF764,
A2M, ALKBH5, CYP1B1, ALPK1, ZNF747, ZBED4, AOPEP, SUMF2, AMER3, C19orf73, KLRC3, HOXD4, SBK2, MFAP3L, TMEM255B, TADA3, PCOLCE, LEFTY2, LOXL2, FAM3B, JADE3, PEX39, PHYKPL, CSF2RA, SOX8,
SCRT1, CCNY, LINC02897, DEFB4A, ZFP91, CIB1, CNOT11, SCOC, ZNF219, TGIF2LX, TMEM185A, FBXL15, FAM86B1, CELF4, ACVRL1, ZNF451, SNX33, DAP, NPY, ANXA8L1, WHRN, MEP1A, GLT8D1, TRPC3, SPTA1,
ADAMTS4, ARHGEF18, LRP1, MLX, FAM234A, GARIN5B, OSR2, CT47A2, ANXA9, SMIM2, XKRYP7, ALAD, NAPRT, TNC, MROH2B, EPOR, PTK7, FEM1B, AIPL1, CD40LG, SLC27A2, SPTAN1, SPRY1, LRRC52, GALC,
CHD8, RGS19, TCIRG1, MKLN1, DLG4, A4GALT, IRX3, TMEM151A, COPS9, ANOS1, NIF3L1, PILRA, PICALM, OR2T10, NAPEPLD, IL18BP, CCDC85A, SLITRK1, CLEC4OP, CXCR3, RAB23, UGT2B7, GRAMD2A, FCAMR, OLFM1,
TUBG2, SQSTM1, B4GALT5, TMEM72, OSTM1, PAX1, ORAI3, GALNT9, MAP2K2, IRF2BPL, PCDH10, NEUROD2, B3GALT4, PSCA, PAK4, DACH1, USP54, ZIC5, RBCK1, GDE1, SLC22A20P, EDAR, RASIP1, CCNE1, P2RY11,
GSC2, CD79A, RITA1, CASP1, PLGRKT, PTGIR, VEGFD, MORC4, YIPF5, COL4A6, IFNA1, TFE3, OAF, OVGP1, THBS2, BSND, PPP1R16A, KLK1, OTUD1, SACK1C, MPV17L2, IL22RA2, OBI1, LCE5A, CHST5,
GPR15LG, C2CD2L, CATSPER2, RDH16, ITGAE, GZMB, KRTAP2-4, TPT1, ANTXR1

Cells: WM1361A (Melanoma Cell Line)
Setup: Drug Exposure, 38 Days, Trametinib 20.0 nM
Phenotype: response to chemicals
